# MLH3

Organism: Homo sapiens
Source: Harmonizome dataset CM4AI KOLF21J CRISPRi Gene Perturbation Atlas
Set type: gene perturbation
Association: gene-gene perturbation associations by differential expression of gene A following perturbation of gene B
Measurement: gene expression by RNA-seq

mutL homolog 3. This gene is a member of the MutL-homolog (MLH) family of DNA mismatch repair (MMR) genes. MLH genes are implicated in maintaining genomic integrity during DNA replication and after meiotic recombination. The protein encoded by this gene functions as a heterodimer with other family members. Somatic mutations in this gene frequently occur in tumors exhibiting microsatellite instability, and germline mutations have been linked to hereditary nonpolyposis colorectal cancer type 7 (HNPCC7). Several alternatively spliced transcript variants have been identified, but the full-length nature of only two transcript variants has been determined. [provided by RefSeq, Jul 2008] (NCBI Entrez Gene Database, 27030)

Increased expression (252):
ALLC, GALR2, RSPH1, ATP2B3, CHRNB3, SPAG4, OIT3, MAS1, SPAG6, MYO1A, GJD4, HBZ, CRYGA, CFAP45, CFAP43, INSRR, ATOH1, TAS2R13, PIWIL3, NR4A3, EMCN, IL17C, LANCL3, KCNK15, MMP10,
MAGIX, TSPAN8, GABRG1, LHB, NLRP1, C5orf46, LRRC72, CCDC87, EBI3, NPIPB7, SLC6A1, IL16, MS4A12, DYNAP, GMNC, OC90, CCDC17, GPR55, IRF8, KNG1, NXPE4, CCNB3, AZGP1, SIRPB1, VTN,
SLC6A5, COX7A1, IL36G, SCARA5, SLC22A16, TSSK4, RHOXF2, TLE6, PCDHB12, CKM, NR1I3, NOTUM, C1orf141, GZMM, SLC28A2, MYH15, SPMAP1, SLC45A2, SH3TC2, BRINP2, TPTE, DSCAML1, GDNF, C1orf162, C19orf67,
TLR5, SLC23A3, CA1, C12orf71, CAPN14, CCDC154, GDPD4, MORN5, RBM20, ITGB3, SAMD7, LENEP, LRRK2, C20orf204, CELA1, H3-7, TEKT5, KCNN4, SPATA45, TAT, MCCD1, SMIM31, FOXE1, GDPD3, DAPL1,
NPIPA6, PHOX2A, LOC114841035, SPATA31H1, TMEM278, PPP1R27, SPEGNB, CASQ1, ADCY4, OPTC, ABLIM3, FAM240A, LINC02268, ADAP1, IGIP, IRF2-DT, NYX, REELD1, CAGE1, LHFPL7, FRG2C, SMYD1, GBA3, DERPC, EPOP,
MYOCOS, CTF1, TENT5C, SHOX2, HAO2, SPRN, MYH6, CD86, AANAT, OR10H1, GH2, GBP3, OR13A1, GPR50, CNTF, ERICH4, THTPA, KCNS1, CFAP299, PEAK3, LRRIQ3, CAMK2B, OLFML1, FAM177B, S100A14,
RNF227, OR56A4, RGSL1, MPIG6B, RGS11, LMOD1, CDX4, PKP3, REM2, ZNF613, FKBP1B, RGL1, DHPS, DYNC1I2, SLC25A12, HMGCL, PDGFD, HNRNPH3, FOXJ1, PDE1A, MFNG, SGCG, PTAFR, SLC22A31, HPCAL4,
HMSD, FXYD6, PHLDB3, FGGY, DNAJC14, EAF2, GYPE, PABPC4L, CFAP95, SNTG2, IL4R, SEMA3E, RNF217, CDK12, C11orf68, KCNE3, TMED8, SAP30L, MMP9, YPEL1, CR2, BTN3A2, SHISA9, PDS5A, LYPD1,
CLCNKB, MLC1, CDC34, RDH10, MSL1, NBN, VDAC3, TSPAN5, JADE1, RPUSD1, PGBD5, RPL15, FZD3, BLM, ZIC3, CD320, DENND3, PFDN2, SNTB2, H3C8, TNFAIP1, PRMT7, GLS2, LPCAT1, MLLT10,
PEX26, AASS, MRPL40, PECR, ALG6, PEDS1, C2orf15, TMCC2, GSDME, MRPL17, TCEAL7, AZIN1, TLE4, PDSS1, CDRT4, CDC73, STT3B, CREBZF, MKS1, RNF145, MSANTD3, ZNF221, ABAT, MTFR1L, MCRIP1,
DNAAF8, PRKAA1

Decreased expression (148):
- TMEM102 (transmembrane protein 102)
- ATP8B4 (ATPase phospholipid transporting 8B4 (putative))
- SGMS2 (sphingomyelin synthase 2)
- MIXL1 (Mix paired-like homeobox)
- CDKN2D (cyclin dependent kinase inhibitor 2D)
- CYP3A7 (cytochrome P450 family 3 subfamily A member 7)
- METTL24 (methyltransferase like 24)
- CHAD (chondroadherin)
- PHYHIP (phytanoyl-CoA 2-hydroxylase interacting protein)
- UNC13C (unc-13 homolog C)
- ZFP3 (ZFP3 zinc finger protein)
- RUMY1 (regulator of UNG2 and MKLN1 interacting yippee protein 1)
- ELMOD1 (ELMO domain containing 1)
- RASD2 (RASD family member 2)
- ID2 (inhibitor of DNA binding 2)
- NFAM1 (NFAT activating protein with ITAM motif 1)
- NUTM2G (NUT family member 2G)
- MFAP5 (microfibril associated protein 5)
- TNFSF13 (TNF superfamily member 13)
- PCDHGB1 (protocadherin gamma subfamily B, 1)
- HSD3B7 (hydroxy-delta-5-steroid dehydrogenase, 3 beta- and steroid delta-isomerase 7)
- LHX6 (LIM homeobox 6)
- CYSRT1 (cysteine rich tail 1)
- ASPG (asparaginase)
- SLC39A4 (solute carrier family 39 member 4)
- MST1 (macrophage stimulating 1)
- B3GNT9 (UDP-GlcNAc:betaGal beta-1,3-N-acetylglucosaminyltransferase 9)
- RHOV (ras homolog family member V)
- SERTM1 (serine rich and transmembrane domain containing 1)
- IL18BP (interleukin 18 binding protein)
- SPDEF (SAM pointed domain containing ETS transcription factor)
- SHBG (sex hormone binding globulin)
- SYTL3 (synaptotagmin like 3)
- TIE1 (tyrosine kinase with immunoglobulin like and EGF like domains 1)
- ASMT (acetylserotonin O-methyltransferase)
- RGPD1 (RANBP2 like and GRIP domain containing 1)
- TFEB (transcription factor EB)
- AKNAD1 (AKNA domain containing 1)
- ACP7 (acid phosphatase 7, tartrate resistant (putative))
- SMPD3 (sphingomyelin phosphodiesterase 3)
- LMNTD2 (lamin tail domain containing 2)
- RUNX3 (RUNX family transcription factor 3)
- PLA2G12B (phospholipase A2 group XIIB)
- TBC1D9 (TBC1 domain family member 9)
- INCA1 (inhibitor of CDK, cyclin A1 interacting protein 1)
- LGALS14 (galectin 14)
- RXFP1 (relaxin family peptide receptor 1)
- PGAM4 (phosphoglycerate mutase family member 4)
- WFDC8 (WAP four-disulfide core domain 8)
- TTC24 (tetratricopeptide repeat domain 24)
- RASA4B (RAS p21 protein activator 4B)
- ITPRID1 (ITPR interacting domain containing 1)
- ECEL1 (endothelin converting enzyme like 1)
- DPEP1 (dipeptidase 1)
- LOC112694756 (uncharaterized LOC112694756)
- LYST (lysosomal trafficking regulator)
- CDHR2 (cadherin related family member 2)
- KLF4 (KLF transcription factor 4)
- PXDC1 (PX domain containing 1)
- MLH3 (mutL homolog 3)
- TARDBP (TAR DNA binding protein)
- TIAM2 (TIAM Rac1 associated GEF 2)
- SLC25A33 (solute carrier family 25 member 33)
- KAT2B (lysine acetyltransferase 2B)
- RFX1 (regulatory factor X1)
- MAD2L1 (mitotic arrest deficient 2 like 1)
- METTL5 (methyltransferase 5, N6-adenosine)
- EFCAB5 (EF-hand calcium binding domain 5)
- R3HCC1 (R3H domain and coiled-coil containing 1)
- MYT1 (myelin transcription factor 1)
- PHLDB2 (pleckstrin homology like domain family B member 2)
- POGK (pogo transposable element derived with KRAB domain)
- METTL14 (methyltransferase 14, N6-adenosine-methyltransferase non-catalytic subunit)
- NFKB2 (nuclear factor kappa B subunit 2)
- GABPB1 (GA binding protein transcription factor subunit beta 1)
- ACSM6 (acyl-CoA synthetase medium chain family member 6)
- CUEDC1 (CUE domain containing 1)
- PGAM5 (PGAM family member 5, mitochondrial serine/threonine protein phosphatase)
- OSCP1 (organic solute carrier partner 1)
- TMEM63A (transmembrane protein 63A)
- CES2 (carboxylesterase 2)
- HPS1 (HPS1 biogenesis of lysosomal organelles complex 3 subunit 1)
- GAPDH (glyceraldehyde-3-phosphate dehydrogenase)
- PPP1R42 (protein phosphatase 1 regulatory subunit 42)
- EXD3 (exonuclease 3'-5' domain containing 3)
- FRZB (frizzled related protein)
- NDUFA2 (NADH:ubiquinone oxidoreductase subunit A2)
- ZNF501 (zinc finger protein 501)
- SERPINB1 (serpin family B member 1)
- ATP13A3 (ATPase 13A3)
- IRAK2 (interleukin 1 receptor associated kinase 2)
- ARL11 (ARF like GTPase 11)
- KNL1 (kinetochore scaffold 1)
- WDR31 (WD repeat domain 31)
- RPL9 (ribosomal protein L9)
- CD7 (CD7 molecule)
- TSHR (thyroid stimulating hormone receptor)
- FNDC5 (fibronectin type III domain containing 5)
- SULT1A2 (sulfotransferase family 1A member 2)
- TMEM185B (transmembrane protein 185B)
- WWP2 (WW domain containing E3 ubiquitin protein ligase 2)
- CCNYL1 (cyclin Y like 1)
- MAFB (MAF bZIP transcription factor B)
- ADCK5 (aarF domain containing kinase 5)
- GUCY1B1 (guanylate cyclase 1 soluble subunit beta 1)
- NFX1 (nuclear transcription factor, X-box binding 1)
- MRPS24 (mitochondrial ribosomal protein S24)
- FKBP7 (FKBP prolyl isomerase 7)
- CEND1 (cell cycle exit and neuronal differentiation 1)
- ORC5 (origin recognition complex subunit 5)
- SERTAD4 (SERTA domain containing 4)
- IFI35 (interferon induced protein 35)
- MYH3 (myosin heavy chain 3)
- ZIC1 (Zic family zinc finger 1)
- HDAC10 (histone deacetylase 10)
- SIRT2 (sirtuin 2)
- CNNM1 (cyclin and CBS domain divalent metal cation transport mediator 1)
- CBLN1 (cerebellin 1 precursor)
- ELOC (elongin C)
- NDUFA6 (NADH:ubiquinone oxidoreductase subunit A6)
- WNK2 (WNK lysine deficient protein kinase 2)
- INSC (INSC spindle orientation adaptor protein)
- WDPCP (WD repeat containing planar cell polarity effector)
- ILF3 (interleukin enhancer binding factor 3)
- DCLK1 (doublecortin like kinase 1)
- PAPPA2 (pappalysin 2)
- ZDHHC20 (zDHHC palmitoyltransferase 20)
- TSPAN6 (tetraspanin 6)
- HAUS8 (HAUS augmin like complex subunit 8)
- DVL2 (dishevelled segment polarity protein 2)
- CYLD (CYLD lysine 63 deubiquitinase)
- PLD2 (phospholipase D2)
- ITPRID2 (ITPR interacting domain containing 2)
- AKR7A2 (aldo-keto reductase family 7 member A2)
- RNF150 (ring finger protein 150)
- FARSA (phenylalanyl-tRNA synthetase subunit alpha)
- WDHD1 (WD repeat and HMG-box DNA binding protein 1)
- ANXA3 (annexin A3)
- NIPAL2 (NIPA like domain containing 2)
- INTS3 (integrator complex subunit 3)
- LPL (lipoprotein lipase)
- CAPN12 (calpain 12)
- PAMR1 (peptidase domain containing associated with muscle regeneration 1)
- ATL3 (atlastin GTPase 3)
- WDR62 (WD repeat domain 62)
- HDLBP (high density lipoprotein binding protein)
- MMS19 (MMS19 cytosolic iron-sulfur assembly component)
- HK2 (hexokinase 2)
